AA-38-TT50_0.01uM
Homo sapiens, Harmonizome dataset NIBR DRUG-seq U2OS MoA Box Gene Expression Profiles

Dose=0.01uM, Anandamide, K(V)4.3 Channel Blocker;TRPV1 (Vanilloid VR1 Receptor) Agonists;Cannabinoid CB1 Agonists targeting CNR1, CNR2, TRPV1, GPR55 (Novartis, 5281969)

Link: https://pubchem.ncbi.nlm.nih.gov/compound/5281969
Set type: drug perturbation
Association: gene-drug perturbation associations by differential expression of gene following drug perturbation
Measurement: gene expression by RNA-seq

Increased expression (3):
TIMM8B, RPL34, RPL11
